Organism: Homo sapiens
Source: Enrichr library Proteomics Drug Atlas 2023
Set type: proteins whose abundance changes after treatment with a compound
Resource: https://www.nature.com/articles/s41587-022-01539-0

Up-regulated or higher (144):
AAGAB, ACOT11, AK4, AMMECR1L, ANGPTL4, ANP32E, APBA3, ARHGAP28, ARHGAP8, ARHGDIB, ARID5B, ASB3, ATF7, ATP5F1D, ATXN7L2, BMP4, BRD3, CCDC15, CCDC97, CD22, CDV3, CEBPZOS, CELSR1, CEMIP, CINP,
CLTA, COA5, COL11A1, COQ10B, COX5A, CRELD1, CRIPT, CUBN, CUTA, CUX2, CWC27, CYBA, DBI, DNAH6, EGR1, EIF4E2, ENO1, EPDR1, FADS1, FAM171A1, FGFR1OP2, FRS2, FTL, FUNDC1, GAS2L1,
GCH1, GNG5, GREB1, HDAC5, HELB, HEXIM2, HMGB2, HMGCR, HNRNPA1, IFITM3, IRF2, JAK2, LCOR, LRRC28, LYPLA2, LYRM7, MAPRE1, MBP, MCOLN2, MCRIP2, MEX3A, MEX3C, MLLT6, MRFAP1, MTSS2,
MYL12B, NDRG2, NDUFAB1, NOL12, NUCKS1, ODC1, OLFM2, PABPC1, PACS2, PDSS1, PHYKPL, PLAAT3, PMF1, POLE4, PPP2R2D, PRDM16, PRELID3B, PRR3, PSRC1, PVR, RAB14, RAB40C, RAD54L, RANBP1, REEP5,
RNF130, RNF168, RPL37, SAMTOR, SDHAF4, SFXN5, SLC25A39, SLC30A6, SLC38A5, SLC66A2, SNAI1, SOX12, SP110, SRD5A3, SRF, SSB, ST3GAL6, STX1A, SULT1A1, SYBU, TAPT1, TCIRG1, TET2, TMBIM6, TMEM11,
TOR2A, TPM4, TRAF3IP2, TSEN15, UBE2D3, UBL5, UCK1, UHMK1, VHL, WHR1, XIRP2, ZC3H15, ZNF114, ZNF197, ZNF469, ZNF561, ZNF580, ZNF761, ZRANB1

Down-regulated or lower (149):
- MIEF1 (mitochondrial elongation factor 1)
- MT1E (metallothionein 1E)
- ZNF264 (zinc finger protein 264)
- COA6 (cytochrome c oxidase assembly factor 6)
- ERCC6 (ERCC excision repair 6, chromatin remodeling factor)
- PPP4R4 (protein phosphatase 4 regulatory subunit 4)
- CLTCL1 (clathrin heavy chain like 1)
- PHF1 (PHD finger protein 1)
- AGPAT4 (1-acylglycerol-3-phosphate O-acyltransferase 4)
- CD320 (CD320 molecule)
- WDR5B (WD repeat domain 5B)
- MYO1G (myosin IG)
- EMP3 (epithelial membrane protein 3 (MAM blood group))
- PRMT8 (protein arginine methyltransferase 8)
- ACYP2 (acylphosphatase 2)
- PRR36 (proline rich 36)
- ZBTB3 (zinc finger and BTB domain containing 3)
- PCLO (piccolo presynaptic cytomatrix protein)
- PIN1 (peptidylprolyl cis/trans isomerase, NIMA-interacting 1)
- SPAG17 (sperm associated antigen 17)
- ALK (ALK receptor tyrosine kinase)
- ARG2 (arginase 2)
- F8 (coagulation factor VIII)
- TRIM68 (tripartite motif containing 68)
- FN1 (fibronectin 1)
- HNF4A (hepatocyte nuclear factor 4 alpha)
- TOX2 (TOX high mobility group box family member 2)
- VGF (VGF nerve growth factor inducible)
- YIF1A (Yip1 interacting factor homolog A, membrane trafficking protein)
- SERPINI1 (serpin family I member 1)
- C1QTNF3 (C1q and TNF related 3)
- SLC4A3 (solute carrier family 4 member 3)
- RHOT2 (ras homolog family member T2)
- PCSK5 (proprotein convertase subtilisin/kexin type 5)
- FBXO33 (F-box protein 33)
- RHBDF1 (rhomboid 5 homolog 1)
- OTC (ornithine transcarbamylase)
- ZNF823 (zinc finger protein 823)
- ITPR2 (inositol 1,4,5-trisphosphate receptor type 2)
- CALU (calumenin)
- RAP1B (RAP1B, member of RAS oncogene family)
- R3HCC1L (R3H domain and coiled-coil containing 1 like)
- TBC1D25 (TBC1 domain family member 25)
- CNTLN (centlein)
- TVP23C (trans-golgi network vesicle protein 23 homolog C)
- ZEB1 (zinc finger E-box binding homeobox 1)
- ZNF623 (zinc finger protein 623)
- FLNB (filamin B)
- ABHD2 (abhydrolase domain containing 2, acylglycerol lipase)
- INAVA (innate immunity activator)
- ADAP2 (ArfGAP with dual PH domains 2)
- ONECUT2 (one cut homeobox 2)
- LAGE3 (L antigen family member 3)
- CNNM1 (cyclin and CBS domain divalent metal cation transport mediator 1)
- ATP6V0A1 (ATPase H+ transporting V0 subunit a1)
- RNF111 (ring finger protein 111)
- TNNC2 (troponin C2, fast skeletal type)
- TENT5A (terminal nucleotidyltransferase 5A)
- MLXIPL (MLX interacting protein like)
- AHR (aryl hydrocarbon receptor)
- LCLAT1 (lysocardiolipin acyltransferase 1)
- TTLL5 (tubulin tyrosine ligase like 5)
- ENPP5 (ectonucleotide pyrophosphatase/phosphodiesterase family member 5)
- SERINC5 (serine incorporator 5)
- ZC4H2 (zinc finger C4H2-type containing)
- MT2A (metallothionein 2A)
- TSN (translin)
- N4BP3 (NEDD4 binding protein 3)
- TLCD4 (TLC domain containing 4)
- ZBED8L (ZBED8 like)
- EIF5A2 (eukaryotic translation initiation factor 5A2)
- CLIC3 (CLIC family member 3)
- PSEN2 (presenilin 2)
- KAZN (kazrin, periplakin interacting protein)
- METTL22 (methyltransferase 22, Kin17 lysine)
- ZNF714 (zinc finger protein 714)
- COL13A1 (collagen type XIII alpha 1 chain)
- ANO8 (anoctamin 8)
- STYK1 (STY kinase 1)
- BOK (BCL2 family apoptosis regulator BOK)
- SEMA3B (semaphorin 3B)
- UNC80 (unc-80 subunit of NALCN channel complex)
- LRRC49 (leucine rich repeat containing 49)
- RAB5IF (RAB5 interacting factor)
- KBTBD8 (kelch repeat and BTB domain containing 8)
- NOTCH3 (notch receptor 3)
- NPHP1 (nephrocystin 1)
- TIMP3 (TIMP metallopeptidase inhibitor 3)
- WIPI1 (WD repeat domain, phosphoinositide interacting 1)
- SEPTIN5 (septin 5)
- HYKK (hydroxylysine kinase)
- PLEKHB2 (pleckstrin homology domain containing B2)
- AP1S2 (adaptor related protein complex 1 subunit sigma 2)
- DKK1 (dickkopf Wnt signaling pathway inhibitor 1)
- ALG10B (ALG10 alpha-1,2-glucosyltransferase B)
- SLC39A3 (solute carrier family 39 member 3)
- TMC6 (transmembrane channel like 6)
- KALRN (kalirin RhoGEF kinase)
- GPR179 (G protein-coupled receptor 179)
- FGF2 (fibroblast growth factor 2)
- RPS6KA2 (ribosomal protein S6 kinase A2)
- RNF115 (ring finger protein 115)
- PTK2B (protein tyrosine kinase 2 beta)
- IFNGR1 (interferon gamma receptor 1)
- ZNF354B (zinc finger protein 354B)
- HAL (histidine ammonia-lyase)
- MTCH2 (mitochondrial carrier 2)
- PTPRD (protein tyrosine phosphatase receptor type D)
- LAMA3 (laminin subunit alpha 3)
- TMEM242 (transmembrane protein 242)
- GRAMD2B (GRAM domain containing 2B)
- PITPNM2 (phosphatidylinositol transfer protein membrane associated 2)
- TMEM208 (transmembrane protein 208)
- FBF1 (Fas binding factor 1)
- RRAGC (Ras related GTP binding C)
- IRX4 (iroquois homeobox 4)
- FGB (fibrinogen beta chain)
- PXMP4 (peroxisomal membrane protein 4)
- ADGRF1 (adhesion G protein-coupled receptor F1)
- TMEM67 (transmembrane protein 67)
- ZNF696 (zinc finger protein 696)
- GK5 (glycerol kinase 5)
- COQ2 (coenzyme Q2, polyprenyltransferase)
- CHRD (chordin)
- USP53 (ubiquitin specific peptidase 53)
- MYADM (myeloid associated differentiation marker)
- ZNF282 (zinc finger protein 282)
- CPEB2 (cytoplasmic polyadenylation element binding protein 2)
- SLC45A1 (solute carrier family 45 member 1)
- NEIL3 (nei like DNA glycosylase 3)
- NRM (nurim)
- SCLT1 (sodium channel and clathrin linker 1)
- SERAC1 (serine active site containing 1)
- H1-0 (H1.0 linker histone)
- ARID3B (AT-rich interaction domain 3B)
- FBXL15 (F-box and leucine rich repeat protein 15)
- ABTB1 (ankyrin repeat and BTB domain containing 1)
- SELENOK (selenoprotein K)
- KCTD21 (potassium channel tetramerization domain containing 21)
- CCNQ (cyclin Q)
- PTTG1IP (PTTG1 interacting protein)
- TRIM29 (tripartite motif containing 29)
- FBXO10 (F-box protein 10)
- EPHB3 (EPH receptor B3)
- SLC38A7 (solute carrier family 38 member 7)
- TMUB1 (transmembrane and ubiquitin like domain containing 1)
- RAB38 (RAB38, member RAS oncogene family)
- ZNF444 (zinc finger protein 444)
- SYTL1 (synaptotagmin like 1)

Set: CHEMBL383736
